STAT2
Homo sapiens, ChEA3 benchmark signatures

Content: genes that change after knockdown of a transcription factor in a lymphoblastoid line

Genes (600):
ABCC5, ABCD3, ABHD14A, ABHD3, ABRACL, ABTB1, ACADVL, ACD, ACKR1, ACOX1, ACTMAP, ACTRT1, ADAM9, ADGRE2, ADM, ADNP, AIF1, AIMP2, AK8, AKAP5, ALDH4A1, ALG2, AMBRA1, ANKRD24, ANKRD52,
ANXA5, AP2B1, AP3B1, APBA3, APOL3, APRT, ARFGAP2, ARHGAP23, ARHGAP44, ARHGDIA, ARHGEF6, ARMCX3, ASB13, ASCL1, ASPSCR1, ATAD2B, ATF5, ATL1, ATP5MF, ATP6V0E1, ATP6V1E1, ATP8A1, ATP8B4, AURKAIP1, AVPI1,
BBS7, BCL2L2, BLM, BOLA3, BRIX1, C12orf60, C15orf61, C18orf54, C19orf47, C4BPB, C5orf15, C6orf136, C6orf58, C8orf48, CABLES1, CALCOCO1, CALN1, CAMK1, CAPN15, CAPNS1, CARD8, CATSPER2, CAVIN1, CBS, CBX8,
CCDC102A, CCDC124, CCDC92, CCL22, CCL5, CCNQ, CCP110, CCR10, CCR2, CDCA5, CDH16, CDK1, CDK2, CENPQ, CEP120, CEP128, CEP170, CEP44, CEP78, CEP83, CGRRF1, CHPF, CHRNA3, CITED2, CLBA1,
CLEC4D, CLLU1-AS1, CMSS1, CNDP2, CNOT11, CNOT6L, COG2, COL9A2, COMMD3, COMMD7, COPS8, COQ7, CORO1A, COX4I1, COX6C, CPLANE2, CSNK1D, CSPP1, CTBS, CTDSPL2, CTNNA1, CTRL, CTSD, CWF19L2, CXCL16,
CXCL9, CYB5R3, CYP20A1, CYP2J2, CYS1, DCAF11, DCAF6, DCTN2, DDIT4, DDR2, DEDD2, DENND2D, DENR, DHODH, DHRS3, DHX15, DLL1, DNAJC27, DNPEP, DSCAM, DSCC1, DTX3, DTX3L, DUSP13B, EDA2R,
EDNRB, EI24, EIF2AK3, EIF4EBP2, ELK4, EML3, ENGASE, ENPP2, ENTPD3, EOLA1, EPOP, ERCC4, EXOC4, EXT2, FAAH2, FAHD2B, FAM111A, FAM120A, FAM120C, FAM161A, FAM168B, FAM216A, FAM86FP, FBRS, FBXO45,
FBXO6, FDXR, FERMT2, FEZ1, FEZ2, FGFR4, FIBP, FIG4, FKBP15, FKBP1A, FKBP2, FKTN, FLRT3, FLVCR1-DT, FLVCR2, FLYWCH2, FOXO4, FSD1L, GAL3ST4, GATM, GBP2, GFUS, GJA5, GLCE, GMPR2,
GNAI2, GNAS, GNE, GNG8, GOPC, GPR15LG, GPR84, GPSM2, GRINA, GRK6, GSTK1, GUSBP2, H2AX, HABP4, HAPLN3, HARS2, HDHD5, HELLS, HERC4, HERPUD1, HIVEP1, HMGN4, HNF4G, HNRNPA1P33, HNRNPD,
HNRNPLL, HS3ST1, HSF2, ICAM1, IDH2, IFI44, IFNA21, IFNAR1, IGFBP6, IKBKE, IL11RA, IL18R1, IL1B, IL1R2, IL21R, IL5RA, INHBE, INO80D, INSM1, INTS4, IRAK2, ITGA9, ITGB2, ITPK1, ITPRIP,
IVNS1ABP, JAK1, KANSL3, KAT6B, KCNAB2, KCNH6, KCNMA1, KCNMB1, KIAA1328, KIZ, KLF11, KLHDC8B, KLHL29, KRABD4, LCMT1, LCN1, LCP2, LGALS14, LIAS, LINC00290, LITATS1, LMAN2, LRFN3, LRRC4C, LRRK2,
LSG1, LSM3, LTAP1, LUZP1, LY6G5C, LYLDT1, LYST, MAD2L1BP, MADD, MAK, MAP3K11, MARK3, MBD4, MCMBP, MED13L, METAP1D, METTL9, MGST1, MIEN1, MIR17HG, MIR342, MIRLET7F1, MMD, MPP1, MRPL38,
MRPL9, MRPS11, MRRF, MSRA, MTA1, MVK, MVP, MYF6, MYRIP, N4BP2, N4BP2L1, NAB1, NCALD, NCF2, NDUFA10, NDUFAF6, NDUFB1, NDUFS3, NDUFV3, NELFB, NEMP1, NEMP2, NFXL1, NFYB, NLRP3,
NLRP7, NR2C2AP, NRARP, NSMCE3, NSUN6, NT5DC2, NUDT16L2P, NUDT6, ORAI3, OSTC, OTUD4, OXR1, PABIR2, PACS1, PALD1, PARP14, PATL1, PCCA, PCYOX1, PDCD7, PDE4A, PDLIM5, PHKA1, PINK1, PINLYP,
PITPNM1, PIWIL4, PKIG, PLA1A, PLA2G2D, PLEC, PLIN5, PLP1, PLXDC2, PMF1, PNPLA2, PNPLA8, POC1A, POLE4, POLR1F, POLR3G, POLR3GL, POP1, POU5F1B, PPIL1, PPM1E, PPP2R1A, PPP2R5B, PRKCB, PRKCD,
PRKCI, PRPSAP1, PSD4, PSMB10, PSMB6, PSMC4, PSME1, PSMG1, PSMG3, PTBP2, PTBP3, PTMS, PTPRCAP, PTRH2, PUF60, QTRT2, RAB13, RAB20, RAB23, RAB8B, RALY, RASSF2, RAVER1, RBM22, RBMX2,
REPIN1, RER1, RERE, RFC5, RGL2, RGS16, RHBDD1, RHOG, RILPL2, RIPK2, RMND1, RMND5B, RNF113A, RNF121, RNF122, RNF38, RNF4, RNMT, RO60, RPL41, RPL7L1, RPLP2, RPS6KA2, RPS6KA3, RPS6KA4,
RPS6KB1, RRAGA, RTL8A, RUNX1, S100A10, S100A13, S100A14, S100A4, SAMD9, SCIN, SDC1, SDHB, SEC14L1, SELENOS, SEPSECS, SEPTIN1, SERPINB9P1, SF3B2, SGSH, SH3BP1, SH3BP5L, SHKBP1, SKP2, SLC16A10, SLC19A2,
SLC1A5, SLC25A19, SLC25A46, SLC35A2, SLC35A4, SLC35F3, SLC35G1, SLC37A4, SLC38A1, SMIM1, SMIM14, SNAPC2, SNAPIN, SNORA50C, SNORD15B, SNRNP200, SNTB1, SNX11, SNX25, SP2, SP4, SPAST, SPATA18, SPATS2L, SPRN,
SREBF2, ST6GAL1, STARD5, STAT2, STK11IP, STRN4, STX18, STX2, STX4, STXBP2, STXBP4, SUPT5H, TAF5L, TALDO1, TATDN2, TBX15, TCEAL1, TCERG1, TCTN1, TESK1, TESK2, TGFB1I1, TGFBR3, TGIF2, TGM5,
THBS3, TIGD2, TIGD7, TIMM10B, TLE5, TM9SF4, TMA16, TMBIM4, TMEM101, TMEM120A, TMEM273, TMOD1, TNFRSF1B, TOP2B, TOP3A, TOR1B, TOR2A, TPRN, TRAF2, TRAF3IP2, TRAF6, TRAPPC5, TRAPPC6B, TRIM21, TRIM28,
TRIM52, TRIP10, TRPV2, TSPAN17, TSPAN5, TUBB2A, TUBB6, TUBD1, TXNDC15, TYROBP, TYW2, UBA1, UBAP2, UBE2G1, UBE4B, UBOX5, UCHL5, UCN, UFL1, UGT1A3, UHRF2, UNC93B1, URB1, USP33, USP34,
USP5, VAC14, VDAC3, VPS25, VPS41, VTRNA1-1, VWCE, WARS1, WASHC5, WDR13, WDR26, WDR83, WDR89, XPA, YWHAB, ZBED4, ZBTB6, ZC3H12A, ZC3HAV1L, ZCCHC14, ZDBF2, ZFP1, ZFP69B, ZFPM1, ZFYVE26,
ZKSCAN2, ZMYM5, ZNF2, ZNF202, ZNF217, ZNF232, ZNF254, ZNF273, ZNF280C, ZNF292, ZNF329, ZNF331, ZNF383, ZNF525, ZNF598, ZNF607, ZNF713, ZNF786, ZNF79, ZNF804A, ZNF839, ZSWIM3, ZW10, ZXDB, ZYX
